# BE-45-XA42_0.1uM

Organism: Homo sapiens
Source: Harmonizome dataset NIBR DRUG-seq U2OS MoA Box Gene Expression Profiles
Set type: drug perturbation
Association: gene-drug perturbation associations by differential expression of gene following drug perturbation
Measurement: gene expression by RNA-seq

Dose=0.1uM, 4-[[2-[[4-[[[(Adamantane-1-yl)acetyl]amino]acetyl]piperazine-1-yl]methyl]phenoxy]methyl]benzoic acid methyl ester, Niemann-Pick C1 inhibitor targeting NPC1 (Novartis, 71254944)

Increased expression (63):
RPLP2, APRT, RPS11, LOC112694756, ATOX1, HSPB1, PHPT1, PGP, MVD, RPL37A, C19orf33, GSTP1, KRT17, TUFM, NDUFA3, UBB, RPL18, EIF5AL1, COX8A, UQCRC1, MRPL14, GAPDH, RPS5, VPS28, SNRPD2,
PAFAH1B3, TNNI3, RPL38, TBCB, NDUFA13, SH3D19, AP2S1, LAMTOR4, BLVRB, CDC20, UBA52, NAA38, RPS15, NDUFA11, CCT7, UBE2C, FAU, ROMO1, SNRPB, ATP5MF, ADRM1, DHCR7, FADS2, LSM7, COL28A1,
MVP, PIH1D1, TPM2, TUBA3C, TNNT1, S100A6, RPL18A, RPS27, SCAND1, TRAP1, GPX1, PCOLCE, FASN

Decreased expression (15):
MZT1, SRD5A1, MTPN, RNF139, FHL2, TRIM32, KPNA3, MORN4, MCM3, SRPX, PTGES3, SBDS, NUDT19, RELL1, ZDHHC4

Link: https://pubchem.ncbi.nlm.nih.gov/compound/71254944
